# IONIZING RADIATION

Organism: Homo sapiens
Source: PTMsigDB
Category: sites that change under a treatment, curated by PhosphoSitePlus

Proteins with sites that go up (38):
- APLF (aprataxin and PNKP like factor): S116 up; PMID 18077224, 17507382
- ATM (ATM serine/threonine kinase): S367 up; S1893 up; S2996 up; S1891 up; PMID 20164059, 21149446, 25601159, 16858402
- BRCA1 (BRCA1 DNA repair associated): S1423 up; S1524 up; S988 up; S1457 up; S1387 up; S1336 up; PMID 12427729, 10550055, 11278964, 12183412, 11114888, 10866324 and 5 more
- CDC25A (cell division cycle 25A): S124 up; S82 up; PMID 11298456, 12676583, 14603323, 20348946
- CHEK1 (checkpoint kinase 1): S296 up; PMID 20639859, 20501833
- CHEK2 (checkpoint kinase 2): T68 up; T383 up; S19 up; T26 up; S28 up; S33 up; S35 up; T387 up; S516 up; S379 up; PMID 11096068, 16940182, 18593910, 14695167, 15073169, 10973490 and 52 more
- CREB1 (cAMP responsive element binding protein 1): S133 up; S108 up; S111 up; S114 up; S121 up; PMID 15073328, 17426037, 12134064, 17209043, 19336000, 20730097 and 1 more
- DCK (deoxycytidine kinase): S74 up; PMID 25101980, 26620371
- DCLRE1C (DNA cross-link repair 1C): S645 up; PMID 17242184, 16874298, 15468306
- EP300 (EP300 lysine acetyltransferase): S106 up; PMID 21108945, 20471956
- FANCD2 (FA complementation group D2): S222 up; PMID 16943440, 12086603, 12447395
- GSK3B (glycogen synthase kinase 3 beta): S9 up; PMID 19043530, 15713897
- H2AX (H2A.X variant histone): S139 up; T136 up
- HNRNPU (heterogeneous nuclear ribonucleoprotein U): S59 up; PMID 20164059, 27303920
- HSPB1 (heat shock protein family B (small) member 1): S82 up; PMID 18510930, 20164059
- MAPK1 (mitogen-activated protein kinase 1): T185 up; Y187 up; PMID 18593910, 17283137, 19043530, 17297454, 17016429
- MAPK3 (mitogen-activated protein kinase 3): T202 up; Y204 up; PMID 18593910, 17283137, 19043530, 17297454, 17016429
- NBN (nibrin): S343 up; S278 up; S397 up; PMID 17525332, 10802669, 10839545, 14695167, 10839544, 15733840 and 19 more
- PALB2 (partner and localizer of BRCA2): S376 up; PMID 17525332, 26420486
- PNKP (polynucleotide kinase 3'-phosphatase): S114 up; PMID 20164059, 21824916
- PRKDC (protein kinase, DNA-activated, catalytic subunit): T2609 up; S2612 up; T2638 up; T2647 up; S2056 up; PMID 17158925, 15677476, 15758953, 16818713, 16908529, 17189255 and 5 more
- RAD17 (RAD17 checkpoint clamp loader component): S646 up; S656 up; PMID 11687627, 14871926, 11418864
- RAD9A (RAD9 checkpoint clamp component A): S272 up; PMID 12709442, 11278446, 12734188, 20305300, 24376897
- RIF1 (replication timing regulatory factor 1): T1518 up; PMID 17525332, 20164059
- SMARCA2 (SWI/SNF related BAF chromatin remodeling complex subunit ATPase 2): S1410 up; PMID 17525332, 20164059
- SMC1A (structural maintenance of chromosomes 1A): S957 up; PMID 11877377, 14695167, 12607003, 15234984, 11877376, 17525332
- SMC3 (structural maintenance of chromosomes 3): S1083 up; PMID 18442975, 17412408
- TDP1 (tyrosyl-DNA phosphodiesterase 1): S81 up; PMID 19851285, 17478428
- TERF2IP (TERF2 interacting protein): S206 up; PMID 17525332, 20164059
- TLK1 (tousled like kinase 1): S764 up; PMID 18159951, 24376897
- TOP2B (DNA topoisomerase II beta): S1454 up; PMID 17525332, 20164059
- TP53BP1 (tumor protein p53 binding protein 1): S25 up; PMID 12697768, 20660628
- TP73 (tumor protein p73): Y99 up; PMID 10391250, 10391251
- TPR (translocated promoter region, nuclear basket protein): S2034 up; PMID 17525332, 20164059
- TRIM28 (tripartite motif containing 28): S473 up; S824 up; PMID 20164059, 22491012, 21851590, 24711418, 22715096, 16862143 and 1 more
- UIMC1 (ubiquitin interaction motif containing 1): S101 up; PMID 17525341, 17525342
- USP28 (ubiquitin specific peptidase 28): S714 up; PMID 16901786, 17478428
- ZNF281 (zinc finger protein 281): S785 up; PMID 17525332, 20164059

Proteins with sites that go down (2):
- P68431: S10 down
- PPP1CA (protein phosphatase 1 catalytic subunit alpha): T320 down; PMID 18250156, 12202491, 17283141

Proteins with sites that go both ways (1):
- TP53 (tumor protein p53): S15 up; S20 up; S315 up; S33 up; S37 up; S378 up; S392 up; S46 up; S6 up; S9 up; T18 up; S376 down; PMID 9363941, 12588868, 11096068, 9843217, 15140942, 9733515 and 78 more
